# CPC006 SW620 6H-erk inhibitor 11e-0.5

Organism: Homo sapiens
Source: Enrichr library LINCS L1000 Chem Pert
Set type: genes differentially expressed after treatment with a drug or compound
Resource: https://clue.io/

Up-regulated or higher (41):
- AUP1 (AUP1 lipid droplet regulating VLDL assembly factor)
- PTMA (prothymosin alpha)
- GTF2H2B (general transcription factor IIH subunit 2B (pseudogene))
- AKAP9 (A-kinase anchoring protein 9)
- IL16 (interleukin 16)
- RREB1 (ras responsive element binding protein 1)
- CXCR4 (C-X-C motif chemokine receptor 4)
- IQGAP1 (IQ motif containing GTPase activating protein 1)
- BCKDHB (branched chain keto acid dehydrogenase E1 subunit beta)
- CCNB1 (cyclin B1)
- ABR (ABR activator of RhoGEF and GTPase)
- RAB5C (RAB5C, member RAS oncogene family)
- BMAL1 (basic helix-loop-helix ARNT like 1)
- COPS7B (COP9 signalosome subunit 7B)
- CNPY3 (canopy FGF signaling regulator 3)
- CYP2E1 (cytochrome P450 family 2 subfamily E member 1)
- PLPBP (pyridoxal phosphate binding protein)
- PCNA (proliferating cell nuclear antigen)
- ARID4B (AT-rich interaction domain 4B)
- ANKRD12 (ankyrin repeat domain 12)
- SERPINB13 (serpin family B member 13)
- ATP6V0A2 (ATPase H+ transporting V0 subunit a2)
- REEP4 (receptor accessory protein 4)
- ITPR1 (inositol 1,4,5-trisphosphate receptor type 1)
- DUSP6 (dual specificity phosphatase 6)
- NTRK2 (neurotrophic receptor tyrosine kinase 2)
- GJD2 (gap junction protein delta 2)
- ZZZ3 (zinc finger ZZ-type containing 3)
- LRP3 (LDL receptor related protein 3)
- GRIN1 (glutamate ionotropic receptor NMDA type subunit 1)
- RELB (RELB proto-oncogene, NF-kB subunit)
- AGPAT1 (1-acylglycerol-3-phosphate O-acyltransferase 1)
- PPP1R14B (protein phosphatase 1 regulatory inhibitor subunit 14B)
- YME1L1 (YME1 like 1 ATPase)
- JAG2 (jagged canonical Notch ligand 2)
- NPEPL1 (aminopeptidase like 1)
- RPA1 (replication protein A1)
- IGHMBP2 (immunoglobulin mu DNA binding protein 2)
- ZZEF1 (zinc finger ZZ-type and EF-hand domain containing 1)
- NPHS1 (NPHS1 adhesion molecule, nephrin)
- ILF2 (interleukin enhancer binding factor 2)

Down-regulated or lower (49):
- AAGAB (alpha and gamma adaptin binding protein)
- ABHD5 (abhydrolase domain containing 5, lysophosphatidic acid acyltransferase)
- ACSBG1 (acyl-CoA synthetase bubblegum family member 1)
- ADAMTS7 (ADAM metallopeptidase with thrombospondin type 1 motif 7)
- ADAP2 (ArfGAP with dual PH domains 2)
- AGK (acylglycerol kinase)
- AMACR (alpha-methylacyl-CoA racemase)
- ARF4 (ARF GTPase 4)
- ARHGAP25 (Rho GTPase activating protein 25)
- ASAP3 (ArfGAP with SH3 domain, ankyrin repeat and PH domain 3)
- ATP2C1 (ATPase secretory pathway Ca2+ transporting 1)
- ATP8B4 (ATPase phospholipid transporting 8B4 (putative))
- BHLHE40 (basic helix-loop-helix family member e40)
- BTBD7 (BTB domain containing 7)
- C10orf95 (chromosome 10 open reading frame 95)
- CA4 (carbonic anhydrase 4)
- CACNG4 (calcium voltage-gated channel auxiliary subunit gamma 4)
- CALU (calumenin)
- CAPRIN1 (cell cycle associated protein 1)
- CARMIL1 (capping protein regulator and myosin 1 linker 1)
- CBFA2T2 (CBFA2/RUNX1 partner transcriptional co-repressor 2)
- CCL19 (C-C motif chemokine ligand 19)
- CCL5 (C-C motif chemokine ligand 5)
- CD4 (CD4 molecule)
- CDC40 (cell division cycle 40)
- CEP97 (centrosomal protein 97)
- CLDN7 (claudin 7)
- CRNN (cornulin)
- DDIT4 (DNA damage inducible transcript 4)
- DICER1 (dicer 1, ribonuclease III)
- DNAL4 (dynein axonemal light chain 4)
- EHMT1 (euchromatic histone lysine methyltransferase 1)
- EIF1B (eukaryotic translation initiation factor 1B)
- EIF4E2 (eukaryotic translation initiation factor 4E family member 2)
- FAM13A (family with sequence similarity 13 member A)
- FAM149B1 (family with sequence similarity 149 member B1)
- FMO3 (flavin containing dimethylaniline monoxygenase 3)
- GATA3 (GATA binding protein 3)
- GP2 (glycoprotein 2)
- H3C11 (H3 clustered histone 11)
- HCG4B (HLA complex group 4B)
- HDAC6 (histone deacetylase 6)
- HLA-DRA (major histocompatibility complex, class II, DR alpha)
- IKBKB (inhibitor of nuclear factor kappa B kinase subunit beta)
- NPRL2 (NPR2 like, GATOR1 complex subunit)
- OGFOD2 (2-oxoglutarate and iron dependent oxygenase domain containing 2)
- PTPRF (protein tyrosine phosphatase receptor type F)
- SH3BP5 (SH3 domain binding protein 5)
- SPAG7 (sperm associated antigen 7)
